# BRD-K64642496_-666_NCIH1836_6.0_h_40.0_um

Organism: Homo sapiens
Source: Harmonizome dataset LINCS L1000 CMAP Signatures of Differentially Expressed Genes for Small Molecules
Set type: small molecule perturbation
Association: gene-small molecule associations by differential expression of gene following small molecule perturbation
Measurement: gene expression by L1000 assay

Increased expression (68):
1060P11.3, AARS1, ALDH1A2, ARHGEF2, ARMCX6, ASNS, ASS1, ATF3, ATF4, ATF5, ATP9A, CARS1, CBS, CEBPB, CGRRF1, CLIC4, CTH, DDIT3, DDIT4, DSP, EMX2, EPRS1, ESR1, FYN, GRB10,
GSTZ1, H2BC12, HERPUD1, IARS1, IFRD1, IRS2, LTA4H, MOCOS, MSRB2, MTHFD2, MYL6B, N4BP2L2, NIBAN1, NUPR1, PCK2, PFKP, PHGDH, PLAT, POLG2, PSAT1, PXDN, RAB11FIP2, RIOK3, SARS1, SERPINB1,
SFRP1, SHMT2, SLC25A46, SLC27A2, SLC3A2, SLC7A1, SLC7A11, SLC7A5, SNHG32, SULT1C2, SVIL, TMEM47, TPD52L1, VEGFA, WARS1, XIST, XPOT, YARS1

Decreased expression (83):
- ACKR3 (atypical chemokine receptor 3)
- ADGRF5 (adhesion G protein-coupled receptor F5)
- AKAP8 (A-kinase anchoring protein 8)
- ANGPT2 (angiopoietin 2)
- ANXA1 (annexin A1)
- BCAS1 (brain enriched myelin associated protein 1)
- BMP2 (bone morphogenetic protein 2)
- BTBD3 (BTB domain containing 3)
- CADM1 (cell adhesion molecule 1)
- CAST (calpastatin)
- CAV1 (caveolin 1)
- CAV2 (caveolin 2)
- CCN1 (cellular communication network factor 1)
- CCN2 (cellular communication network factor 2)
- CD44 (CD44 molecule (IN blood group))
- CD74 (CD74 molecule)
- CES1 (carboxylesterase 1)
- CFD (complement factor D)
- COG7 (component of oligomeric golgi complex 7)
- COL1A1 (collagen type I alpha 1 chain)
- COL4A1 (collagen type IV alpha 1 chain)
- COL4A2 (collagen type IV alpha 2 chain)
- CPE (carboxypeptidase E)
- CRIM1 (cysteine rich transmembrane BMP regulator 1)
- CSRP2 (cysteine and glycine rich protein 2)
- CYP4B1 (cytochrome P450 family 4 subfamily B member 1)
- DDX3Y (DEAD-box helicase 3 Y-linked)
- DKK3 (dickkopf Wnt signaling pathway inhibitor 3)
- DNAJB1 (DnaJ heat shock protein family (Hsp40) member B1)
- EDN1 (endothelin 1)
- EFEMP1 (EGF-like fibulin extracellular matrix protein 1)
- EPAS1 (endothelial PAS domain protein 1)
- FBLN1 (fibulin 1)
- FERMT1 (FERM domain containing kindlin 1)
- FHL1 (four and a half LIM domains 1)
- FN1 (fibronectin 1)
- FRZB (frizzled related protein)
- GAL (galanin and GMAP prepropeptide)
- GJA1 (gap junction protein alpha 1)
- GNG11 (G protein subunit gamma 11)
- GPM6B (glycoprotein M6B)
- HEY1 (hes related family bHLH transcription factor with YRPW motif 1)
- HLA-DPA1 (major histocompatibility complex, class II, DP alpha 1)
- HOPX (HOP homeobox)
- HSPA4 (heat shock protein family A (Hsp70) member 4)
- ID1 (inhibitor of DNA binding 1)
- ID3 (inhibitor of DNA binding 3)
- IGFBP7 (insulin like growth factor binding protein 7)
- IL27RA (interleukin 27 receptor subunit alpha)
- IL7R (interleukin 7 receptor)
- ITGAV (integrin subunit alpha V)
- KCNJ2 (potassium inwardly rectifying channel subfamily J member 2)
- LRRC17 (leucine rich repeat containing 17)
- LRRN3 (leucine rich repeat neuronal 3)
- LUM (lumican)
- MAGEA3 (MAGE family member A3)
- MAGEA6 (MAGE family member A6)
- MSMB (microseminoprotein beta)
- NDNF (neuron derived neurotrophic factor)
- NPRL2 (NPR2 like, GATOR1 complex subunit)
- PBX3 (PBX homeobox 3)
- PDE4B (phosphodiesterase 4B)
- PLLP (plasmolipin)
- PTPRZ1 (protein tyrosine phosphatase receptor type Z1)
- PYCARD (PYD and CARD domain containing)
- RGCC (regulator of cell cycle)
- S100A7 (S100 calcium binding protein A7)
- S100A8 (S100 calcium binding protein A8)
- S100A9 (S100 calcium binding protein A9)
- SCGB1A1 (secretoglobin family 1A member 1)
- SEMA3C (semaphorin 3C)
- SFTPA2 (surfactant protein A2)
- SLC5A6 (solute carrier family 5 member 6)
- SOX2 (SRY-box transcription factor 2)
- SOX9 (SRY-box transcription factor 9)
- SPARCL1 (SPARC like 1)
- SRGN (serglycin)
- SUV39H1 (SUV39H1 histone lysine methyltransferase)
- TCTA (T cell leukemia translocation altered)
- TFPI2 (tissue factor pathway inhibitor 2)
- TGFBI (transforming growth factor beta induced)
- TKTL1 (transketolase like 1)
- TNS3 (tensin 3)
